Organism: Homo sapiens
Source: Harmonizome dataset Tahoe Therapeutics Tahoe 100M Perturbation Atlas
Set type: drug perturbation
Association: gene-drug perturbation associations by differential expression of gene following drug perturbation
Measurement: gene expression by RNA-seq

Increased expression (100):
SERPINA1, PLCB1, PLOD2, HSP90AB1, SAMD4A, SERPINE1, AGAP1, PDLIM5, HSP90B1, HIVEP2, GBE1, TRIO, MACF1, ERRFI1, TBC1D8, USP34, DSCAM, RERE, C3, ASAP2, P4HA1, ITGA2, ERO1A, FBF1, TBC1D22A,
AFDN, EIF4G3, ANKRD1, SVIL, DSPP, ESYT2, MLLT10, HELZ, CRIM1, AHNAK, ZEB1, MKLN1, SMAD3, NEDD9, IMMP2L, WWC2, COPA, FAM107B, KTN1, GOLGA4, ANO6, CCNY, TTC3, LDHA, MBNL2,
CEMIP2, GFPT1, HSP90AA1, ATXN1, CAMTA1, KYNU, PTK2, ERN1, UACA, MATR3, CTNNA1, ZNF638, BIRC6, ANKRD11, SEPTIN9, EIF3A, PRRC2C, FRMD5, GCLC, AFF1, PDE8A, DNAJC1, RAI14, HSPD1, KDM3A,
BTAF1, NBEAL1, SEC24D, AKAP9, RAB3GAP1, YBX1, LMAN1, SRRM1, VTI1A, JARID2, ITCH, UBASH3B, PHKB, RAB10, RPL3, DYNC1H1, OGA, SIPA1L1, P4HB, PKM, ANKRD12, CANX, NUP58, NBAS, EEF1A1

Decreased expression (100):
- IGF2 (insulin like growth factor 2)
- TPT1 (tumor protein, translationally-controlled 1)
- SERPINA3 (serpin family A member 3)
- GPC6 (glypican 6)
- APOB (apolipoprotein B)
- TMSB10 (thymosin beta 10)
- GPC3 (glypican 3)
- RPS24 (ribosomal protein S24)
- FN1 (fibronectin 1)
- CP (ceruloplasmin)
- APOA2 (apolipoprotein A2)
- TM4SF1 (transmembrane 4 L six family member 1)
- SLC38A2 (solute carrier family 38 member 2)
- STAT1 (signal transducer and activator of transcription 1)
- NPAS2 (neuronal PAS domain protein 2)
- EGR1 (early growth response 1)
- IFI6 (interferon alpha inducible protein 6)
- VCL (vinculin)
- MAML2 (mastermind like transcriptional coactivator 2)
- ITGAV (integrin subunit alpha V)
- TRIM26 (tripartite motif containing 26)
- ACSL4 (acyl-CoA synthetase long chain family member 4)
- TIMP1 (TIMP metallopeptidase inhibitor 1)
- OSMR (oncostatin M receptor)
- SLC6A14 (solute carrier family 6 member 14)
- SOX5 (SRY-box transcription factor 5)
- RNF213 (ring finger protein 213)
- ATP1A4 (ATPase Na+/K+ transporting subunit alpha 4)
- LRMDA (leucine rich melanocyte differentiation associated)
- HMGA1 (high mobility group AT-hook 1)
- ABCA1 (ATP binding cassette subfamily A member 1)
- ISG15 (ISG15 ubiquitin like modifier)
- RIGI (RNA sensor RIG-I)
- ATP1B1 (ATPase Na+/K+ transporting subunit beta 1)
- LMCD1 (LIM and cysteine rich domains 1)
- LRRTM4 (leucine rich repeat transmembrane neuronal 4)
- EML4 (EMAP like 4)
- A2M (alpha-2-macroglobulin)
- MRTFA (myocardin related transcription factor A)
- RPLP2 (ribosomal protein lateral stalk subunit P2)
- PTPRF (protein tyrosine phosphatase receptor type F)
- RPL37A (ribosomal protein L37a)
- RPL35A (ribosomal protein L35a)
- TFPI (tissue factor pathway inhibitor)
- EXT1 (exostosin glycosyltransferase 1)
- RPS12 (ribosomal protein S12)
- MAN1A1 (mannosidase alpha class 1A member 1)
- AKAP12 (A-kinase anchoring protein 12)
- CRLS1 (cardiolipin synthase 1)
- CTSB (cathepsin B)
- EIF2AK2 (eukaryotic translation initiation factor 2 alpha kinase 2)
- PTPRM (protein tyrosine phosphatase receptor type M)
- ITGB1 (integrin subunit beta 1)
- RPS21 (ribosomal protein S21)
- AHSG (alpha 2-HS glycoprotein)
- CAMK2N1 (calcium/calmodulin dependent protein kinase II inhibitor 1)
- RHOB (ras homolog family member B)
- SCN9A (sodium voltage-gated channel alpha subunit 9)
- IFITM1 (interferon induced transmembrane protein 1)
- ARHGAP9 (Rho GTPase activating protein 9)
- VPS54 (VPS54 subunit of GARP complex)
- RPL31 (ribosomal protein L31)
- DDX5 (DEAD-box helicase 5)
- RPL23 (ribosomal protein L23)
- TMEM123 (transmembrane protein 123)
- AHR (aryl hydrocarbon receptor)
- RPL26 (ribosomal protein L26)
- ZMYND8 (zinc finger MYND-type containing 8)
- ELL2 (elongation factor for RNA polymerase II 2)
- PLSCR1 (phospholipid scramblase 1)
- FILIP1L (filamin A interacting protein 1 like)
- RPL9 (ribosomal protein L9)
- ACTG1 (actin gamma 1)
- MAGI2 (membrane associated guanylate kinase, WW and PDZ domain containing 2)
- TGFBI (transforming growth factor beta induced)
- GMDS (GDP-mannose 4,6-dehydratase)
- VCAN (versican)
- ROBO1 (roundabout guidance receptor 1)
- JAG1 (jagged canonical Notch ligand 1)
- KLF6 (KLF transcription factor 6)
- ETFB (electron transfer flavoprotein subunit beta)
- CFB (complement factor B)
- TF (transferrin)
- ZFP36L1 (ZFP36 like 1 zinc finger CCCH-type)
- NKD1 (NKD inhibitor of Wnt signaling pathway 1)
- RPL34 (ribosomal protein L34)
- MX2 (MX dynamin like GTPase 2)
- AMBP (alpha-1-microglobulin/bikunin precursor)
- MT2A (metallothionein 2A)
- HELZ2 (helicase with zinc finger 2)
- RPS15 (ribosomal protein S15)
- MAP4K4 (mitogen-activated protein kinase kinase kinase kinase 4)
- CALD1 (caldesmon 1)
- PTPRK (protein tyrosine phosphatase receptor type K)
- RPS6KA3 (ribosomal protein S6 kinase A3)
- SESTD1 (SEC14 and spectrin domain containing 1)
- NCOA7 (nuclear receptor coactivator 7)
- FRK (fyn related Src family tyrosine kinase)
- NPR2 (natriuretic peptide receptor 2)
- ZNF503 (zinc finger protein 503)

Gene list: Sinomenine_HepG2/C3A
Sinomenine perturbation in HepG2/C3A cell line (Tahoe Therapeutics)
